MGS1160 Murine PPARalphaKO age9to12wk heart oral dose fatty acid trilinolenin v control GSE30495
Mus musculus, Enrichr library SysMyo Muscle Gene Sets

Study: GSE30495
Set type: genes differentially expressed in disease samples or models against controls
Resource: http://sys-myo.rhcloud.com/

Down-regulated or lower (139):
- Dennd2b (DENN domain containing 2B)
- Irx4 (Iroquois homeobox 4)
- Slc22a3 (solute carrier family 22 (organic cation transporter), member 3)
- Cd274 (CD274 antigen)
- Rnf207 (ring finger protein 207)
- Fam78a (family with sequence similarity 78, member A)
- Fbxw7 (F-box and WD-40 domain protein 7)
- Miga2 (mitoguardin 2)
- Esrra (estrogen related receptor, alpha)
- Akr1c14 (aldo-keto reductase family 1, member C14)
- Arhgap18 (Rho GTPase activating protein 18)
- Sipa1l2 (signal-induced proliferation-associated 1 like 2)
- Septin4 (septin 4)
- Fbn1 (fibrillin 1)
- Cers4 (ceramide synthase 4)
- Smco4 (single-pass membrane protein with coiled-coil domains 4)
- Pptc7 (PTC7 protein phosphatase homolog)
- Ky (kyphoscoliosis peptidase)
- Eva1b (eva-1 homolog B)
- Shb (src homology 2 domain-containing transforming protein B)
- Tfrc (transferrin receptor)
- Gm16793 (predicted gene, 16793)
- Kcne1 (potassium voltage-gated channel, Isk-related subfamily, member 1)
- Gja1 (gap junction protein, alpha 1)
- Chek2 (checkpoint kinase 2)
- Itpkb (inositol 1,4,5-trisphosphate 3-kinase B)
- Apln (apelin)
- Scd2 (stearoyl-Coenzyme A desaturase 2)
- Rpia (ribose 5-phosphate isomerase A)
- Mrm1 (mitochondrial rRNA methyltransferase 1)
- Gramd4 (GRAM domain containing 4)
- Gm11451 (predicted gene 11451)
- Dnajb1 (DnaJ heat shock protein family (Hsp40) member B1)
- Scn5a (sodium channel, voltage-gated, type V, alpha)
- Ighm (immunoglobulin heavy constant mu)
- Tmem51 (transmembrane protein 51)
- Nrp1 (neuropilin 1)
- Tspan13 (tetraspanin 13)
- Marcks (myristoylated alanine rich protein kinase C substrate)
- Fam174b (family with sequence similarity 174, member B)
- Inppl1 (inositol polyphosphate phosphatase-like 1)
- Pnkd (paroxysmal nonkinesiogenic dyskinesia)
- Samd4 (sterile alpha motif domain containing 4)
- Col1a1 (collagen, type I, alpha 1)
- Rfwd3 (ring finger and WD repeat domain 3)
- Col3a1 (collagen, type III, alpha 1)
- Ppp1r3c (protein phosphatase 1, regulatory subunit 3C)
- Col15a1 (collagen, type XV, alpha 1)
- Polr1e (polymerase (RNA) I polypeptide E)
- Mfhas1 (malignant fibrous histiocytoma amplified sequence 1)
- Gask1b (golgi associated kinase 1B)
- Pdgfa (platelet derived growth factor, alpha)
- Spsb4 (splA/ryanodine receptor domain and SOCS box containing 4)
- Kdelr3 (KDEL (Lys-Asp-Glu-Leu) endoplasmic reticulum protein retention receptor 3)
- Rtn4rl1 (reticulon 4 receptor-like 1)
- Afap1l1 (actin filament associated protein 1-like 1)
- Trim35 (tripartite motif-containing 35)
- Rap1gap2 (RAP1 GTPase activating protein 2)
- Srek1ip1 (splicing regulatory glutamine/lysine-rich protein 1interacting protein 1)
- Rassf8 (Ras association (RalGDS/AF-6) domain family (N-terminal) member 8)
- Rasgrp3 (RAS, guanyl releasing protein 3)
- Lmod3 (leiomodin 3 (fetal))
- Tmem204 (transmembrane protein 204)
- Magi3 (membrane associated guanylate kinase, WW and PDZ domain containing 3)
- Afdn (afadin, adherens junction formation factor)
- Akap1 (A kinase anchor protein 1)
- Ltb (lymphotoxin B)
- Pdgfb (platelet derived growth factor subunit B)
- Gdpd5 (glycerophosphodiester phosphodiesterase domain containing 5)
- Gpat3 (glycerol-3-phosphate acyltransferase 3)
- Gng11 (guanine nucleotide binding protein (G protein), gamma 11)
- Kdr (kinase insert domain protein receptor)
- Rbm3 (RNA binding motif (RNP1, RRM) protein 3)
- Lrrc4b (leucine rich repeat containing 4B)
- Ppp1r3b (protein phosphatase 1, regulatory subunit 3B)
- Abhd17c (abhydrolase domain containing 17C)
- Ccnd1 (cyclin D1)
- Pxdn (peroxidasin)
- 1110002E22Rik (RIKEN cDNA 1110002E22 gene)
- Cdc42ep3 (CDC42 effector protein 3)
- Tbx20 (T-box 20)
- Vegfa (vascular endothelial growth factor A)
- Pirt (phosphoinositide-interacting regulator of transient receptor potential channels)
- Carns1 (carnosine synthase 1)
- Slc4a4 (solute carrier family 4 (anion exchanger), member 4)
- Mtus2 (microtubule associated tumor suppressor candidate 2)
- Plpp7 (phospholipid phosphatase 7 (inactive))
- Jph2 (junctophilin 2)
- Prdm1 (PR domain containing 1, with ZNF domain)
- Wscd1 (WSC domain containing 1)
- Ccdc69 (coiled-coil domain containing 69)
- Mmp15 (matrix metallopeptidase 15)
- Bhlhe40 (basic helix-loop-helix family, member e40)
- Fat4 (FAT atypical cadherin 4)
- Prox1 (prospero homeobox 1)
- Lrrc3b (leucine rich repeat containing 3B)
- Ecscr (endothelial cell surface expressed chemotaxis and apoptosis regulator)
- Aplnr (apelin receptor)
- Klhdc8a (kelch domain containing 8A)
- Lrrc20 (leucine rich repeat containing 20)
- Fbrsl1 (fibrosin-like 1)
- Mtss1 (MTSS I-BAR domain containing 1)
- Tmprss13 (transmembrane protease, serine 13)
- Dnaja4 (DnaJ heat shock protein family (Hsp40) member A4)
- Mmd (monocyte to macrophage differentiation-associated)
- Lpcat1 (lysophosphatidylcholine acyltransferase 1)
- Tm4sf1 (transmembrane 4 superfamily member 1)
- Podxl (podocalyxin-like)
- Zfp608 (zinc finger protein 608)
- Desi2 (desumoylating isopeptidase 2)
- Olfml2b (olfactomedin-like 2B)
- Cavin2 (caveolae associated 2)
- Perm1 (PPARGC1 and ESRR induced regulator, muscle 1)
- Ppargc1b (peroxisome proliferative activated receptor, gamma, coactivator 1 beta)
- Hspb8 (heat shock protein family B (small) member 8)
- Adam19 (ADAM metallopeptidase domain 19)
- Rnd3 (Rho family GTPase 3)
- Zfp629 (zinc finger protein 629)
- Asb2 (ankyrin repeat and SOCS box-containing 2)
- Tlcd3b (TLC domain containing 3B)
- S1pr3 (sphingosine-1-phosphate receptor 3)
- Nrep (neuronal regeneration related protein)
- Kcnj5 (potassium inwardly-rectifying channel, subfamily J, member 5)
- Hycc1 (hyccin PI4KA lipid kinase complex subunit 1)
- Phldb2 (pleckstrin homology like domain, family B, member 2)
- Col6a3 (collagen, type VI, alpha 3)
- Tmtc2 (transmembrane and tetratricopeptide repeat containing 2)
- Frmd6 (FERM domain containing 6)
- Srf (serum response factor)
- Sox4 (SRY (sex determining region Y)-box 4)
- Gata4 (GATA binding protein 4)
- Efr3b (EFR3 homolog B)
- Acvr1 (activin A receptor, type 1)
- Map7d1 (MAP7 domain containing 1)
- Plxnd1 (plexin D1)
- Hmg20b (high mobility group 20B)
- Vegfc (vascular endothelial growth factor C)
- Fblim1 (filamin binding LIM protein 1)
- Kifc3 (kinesin family member C3)
